Organism: Homo sapiens
Source: Harmonizome dataset Tahoe Therapeutics Tahoe 100M Perturbation Atlas
Set type: drug perturbation
Association: gene-drug perturbation associations by differential expression of gene following drug perturbation
Measurement: gene expression by RNA-seq

Increased expression (100):
PLOD2, GBE1, TRIO, KCNMA1, COL5A1, CXCL8, HSP90AB1, PTPRM, NDRG1, COL6A3, JARID2, P4HA1, AGAP1, KHDRBS3, SEPTIN9, PLEC, SLC2A3, SPOCK1, PABPC1, DST, MYH9, VEGFA, EEF2, ZFAND3, P4HB,
DTNA, HIVEP2, DLG1, GAPDH, ERO1A, PTK2, FLNA, FOSB, ASPH, NAV1, TFRC, SIPA1L1, HSPA8, FNIP1, INTS6, LHFPL2, INHBA, EXT1, HUWE1, ABL2, ZBTB38, PTGS2, GLS2, MGAT5, COL6A1,
HSP90B1, MT2A, PFKFB4, MAP1B, FAT1, BACE2, PTPRG, EEF1A1, PDE10A, BHLHE40, IL1RAPL1, SFTPA2, RUNX1, ATP2B1, MYO1B, SAMD4A, SLC4A7, PRKDC, APP, KIAA1217, BRD2, ZNF638, TSC22D2, LRFN5, BCAT1,
NAV3, ITPR3, NUP58, ERRFI1, HOOK2, KCNQ5, FMNL2, UBA6, FAM219A, LDHA, PRKCA, LOC112694756, FAM13A, ITPR1, COPA, WNK1, HOMER1, TNS1, PCBP3, SLIT2, RCOR1, ERC1, GNPDA1, SUPT3H, IER3

Decreased expression (100):
- VIM (vimentin)
- FN1 (fibronectin 1)
- CD44 (CD44 molecule (IN blood group))
- CDH13 (cadherin 13)
- IGF2 (insulin like growth factor 2)
- RFX8 (regulatory factor X8)
- ACTG1 (actin gamma 1)
- KLF7 (KLF transcription factor 7)
- TMSB10 (thymosin beta 10)
- LAMB3 (laminin subunit beta 3)
- MYL12A (myosin light chain 12A)
- TOP2A (DNA topoisomerase II alpha)
- RTN4 (reticulon 4)
- ZBTB20 (zinc finger and BTB domain containing 20)
- RRBP1 (ribosome binding protein 1)
- CENPF (centromere protein F)
- CALM1 (calmodulin 1)
- ZMYND8 (zinc finger MYND-type containing 8)
- UACA (uveal autoantigen with coiled-coil domains and ankyrin repeats)
- RB1CC1 (RB1 inducible coiled-coil 1)
- TNNC1 (troponin C1, slow skeletal and cardiac type)
- OGA (O-GlcNAcase)
- RICTOR (RPTOR independent companion of MTOR complex 2)
- SCLT1 (sodium channel and clathrin linker 1)
- MAML3 (mastermind like transcriptional coactivator 3)
- ETV6 (ETS variant transcription factor 6)
- MIS18BP1 (MIS18 binding protein 1)
- ASPM (assembly factor for spindle microtubules)
- APOLD1 (apolipoprotein L domain containing 1)
- SMC4 (structural maintenance of chromosomes 4)
- ANKRD12 (ankyrin repeat domain 12)
- SBF2 (SET binding factor 2)
- IL1B (interleukin 1 beta)
- SIPA1L3 (signal induced proliferation associated 1 like 3)
- COL1A1 (collagen type I alpha 1 chain)
- BTG1 (BTG anti-proliferation factor 1)
- CCND1 (cyclin D1)
- ANTXR2 (ANTXR cell adhesion molecule 2)
- NFKBIZ (NFKB inhibitor zeta)
- RAD21 (RAD21 cohesin complex component)
- VASP (vasodilator stimulated phosphoprotein)
- CENPE (centromere protein E)
- CDCP1 (CUB domain containing protein 1)
- GNAS (GNAS complex locus)
- KIF14 (kinesin family member 14)
- SGO2 (shugoshin 2)
- NECTIN2 (nectin cell adhesion molecule 2)
- SMURF2 (SMAD specific E3 ubiquitin protein ligase 2)
- TGFBR2 (transforming growth factor beta receptor 2)
- IGF2BP2 (insulin like growth factor 2 mRNA binding protein 2)
- RBM39 (RNA binding motif protein 39)
- BASP1 (brain abundant membrane attached signal protein 1)
- HIF1A (hypoxia inducible factor 1 subunit alpha)
- GCC2 (GRIP and coiled-coil domain containing 2)
- ELF2 (E74 like ETS transcription factor 2)
- CAVIN1 (caveolae associated protein 1)
- BRIP1 (BRCA1 interacting DNA helicase 1)
- ECT2 (epithelial cell transforming 2)
- HSPA5 (heat shock protein family A (Hsp70) member 5)
- SCD (stearoyl-CoA desaturase)
- TFPI (tissue factor pathway inhibitor)
- TENM2 (teneurin transmembrane protein 2)
- CEP95 (centrosomal protein 95)
- ENPP1 (ectonucleotide pyrophosphatase/phosphodiesterase 1)
- NT5E (5'-nucleotidase ecto)
- RPS6KA5 (ribosomal protein S6 kinase A5)
- PTPN1 (protein tyrosine phosphatase non-receptor type 1)
- MYL12B (myosin light chain 12B)
- LCORL (ligand dependent nuclear receptor corepressor like)
- ALDH1A3 (aldehyde dehydrogenase 1 family member A3)
- PTPN12 (protein tyrosine phosphatase non-receptor type 12)
- FNDC3B (fibronectin type III domain containing 3B)
- PRR11 (proline rich 11)
- HBP1 (HMG-box transcription factor 1)
- CCDC91 (coiled-coil domain containing 91)
- ARL6IP1 (ARL6 interacting reticulophagy regulator 1)
- KIF18B (kinesin family member 18B)
- DEK (DEK proto-oncogene)
- DNMBP (dynamin binding protein)
- PTTG1IP (PTTG1 interacting protein)
- LAMA4 (laminin subunit alpha 4)
- POLR2A (RNA polymerase II subunit A)
- HJURP (Holliday junction recognition protein)
- OSMR (oncostatin M receptor)
- TUBB (tubulin beta class I)
- ELL2 (elongation factor for RNA polymerase II 2)
- PAN3 (poly(A) specific ribonuclease subunit PAN3)
- SPATS2L (spermatogenesis associated serine rich 2 like)
- HP1BP3 (heterochromatin protein 1 binding protein 3)
- ANKRD28 (ankyrin repeat domain 28)
- NDC80 (NDC80 kinetochore complex component)
- TFDP2 (transcription factor Dp-2)
- TNRC6B (trinucleotide repeat containing adaptor 6B)
- MAP3K2 (mitogen-activated protein kinase kinase kinase 2)
- ANLN (anillin, actin binding protein)
- SPRED2 (sprouty related EVH1 domain containing 2)
- KIF2C (kinesin family member 2C)
- CKAP2L (cytoskeleton associated protein 2L)
- RIN2 (Ras and Rab interactor 2)
- AKT3 (AKT serine/threonine kinase 3)

Gene list: c-Kit-IN-1_HOP62
c-Kit-IN-1 perturbation in HOP62 cell line (Tahoe Therapeutics)
